# CPC013 ASC 24H-s1455-10.0

Organism: Homo sapiens
Source: Enrichr library LINCS L1000 Chem Pert
Set type: genes differentially expressed after treatment with a drug or compound
Resource: https://clue.io/

Up-regulated or higher (26):
ADRA1A, ARHGAP19, ARHGAP35, ARID1A, ASPN, CCND1, CDK10, CEP290, CEP57, CLCNKB, ECEL1, FAM234B, FERMT2, H2BC8, IL16, ING1, ITSN2, LAX1, MEAK7, MVB12B, NCKAP1, NPM1, NRG1, OR7C1, PPP4C,
TRIM38

Down-regulated or lower (26):
ABCG1, ACAP1, ADAM17, ARTN, BFAR, BMAL1, C11orf71, C6orf47, CAPZB, CASKIN2, CASP6, CCKBR, CCL5, CD55, CD63, CHL1, CORO1A, DMWD, DNAH17, EHMT1, EPOR, ERG, FAM53B, GBE1, NALF2,
SLC2A6
